Organism: Homo sapiens
Source: Enrichr library LINCS L1000 Chem Pert
Set type: genes differentially expressed after treatment with a drug or compound
Resource: https://clue.io/

Up-regulated or higher (62):
CPSF7, CDC42EP4, CDHR1, GPR107, NVL, ARID5A, FERMT2, CENPS, AOX1, DNAJB4, GFPT1, NUP93, CDC25B, CDC40, GYG2, EEF1A2, CROCC, ERLIN1, SYNGR3, MAIP1, ACSBG1, CEP164, ATN1, JUN, CTRB2,
DNAJC6, STK10, CDC14A, COMMD8, ASRGL1, FOXI1, EZR, PECR, ABCC5, OLFML2B, COL4A3, STK38, KRT31, C2orf68, ADCY9, PTK2B, APEX1, APOC1, EHBP1, GABBR2, POP4, NR3C1, DDX31, BATF, FOXN1,
H2BC8, DSG2, CACYBP, BHLHE40, HNRNPA3, DPT, PTGDR, CBFA2T2, SNCA, AQP7, ADH5, GRIN1

Down-regulated or lower (38):
- CES2 (carboxylesterase 2)
- TOR1A (torsin family 1 member A)
- P2RY14 (purinergic receptor P2Y14)
- AMH (anti-Mullerian hormone)
- ATP8B4 (ATPase phospholipid transporting 8B4 (putative))
- ADGRE3 (adhesion G protein-coupled receptor E3)
- CYLD (CYLD lysine 63 deubiquitinase)
- CCHCR1 (coiled-coil alpha-helical rod protein 1)
- RBCK1 (RANBP2-type and C3HC4-type zinc finger containing 1)
- BAD (BCL2 associated agonist of cell death)
- EED (embryonic ectoderm development)
- ASGR1 (asialoglycoprotein receptor 1)
- TUBB6 (tubulin beta 6 class V)
- FOLH1 (folate hydrolase 1)
- DAXX (death domain associated protein)
- IDH3A (isocitrate dehydrogenase (NAD(+)) 3 catalytic subunit alpha)
- MELK (maternal embryonic leucine zipper kinase)
- CHRNA4 (cholinergic receptor nicotinic alpha 4 subunit)
- MLLT11 (MLLT11 transcription factor 7 cofactor)
- BTD (biotinidase)
- P2RY2 (purinergic receptor P2Y2)
- STAT5B (signal transducer and activator of transcription 5B)
- GUCY1A2 (guanylate cyclase 1 soluble subunit alpha 2)
- PAICS (phosphoribosylaminoimidazole carboxylase and phosphoribosylaminoimidazolesuccinocarboxamide synthase)
- CTNNA1 (catenin alpha 1)
- CMAS (cytidine monophosphate N-acetylneuraminic acid synthetase)
- PLEKHH3 (pleckstrin homology, MyTH4 and FERM domain containing H3)
- DPF2 (double PHD fingers 2)
- TIMM17B (translocase of inner mitochondrial membrane 17B)
- BIN3 (bridging integrator 3)
- HSPH1 (heat shock protein family H (Hsp110) member 1)
- HPCAL4 (hippocalcin like 4)
- SOX11 (SRY-box transcription factor 11)
- VGLL4 (vestigial like family member 4)
- C6orf62 (chromosome 6 open reading frame 62)
- GPX7 (glutathione peroxidase 7)
- ASTN1 (astrotactin 1)
- ARL1 (ARF like GTPase 1)

Gene set: CPD003 MCF7 24H-aripiprazole-10.0
